Gene list: LAIR1
Species: Homo sapiens
Database: Harmonizome dataset LINCS L1000 CMAP CRISPR Knockout Consensus Signatures
Description: leukocyte-associated immunoglobulin-like receptor 1. The protein encoded by this gene is an inhibitory receptor found on peripheral mononuclear cells, including natural killer cells, T cells, and B cells. Inhibitory receptors regulate the immune response to prevent lysis of cells recognized as self. The gene is a member of both the immunoglobulin superfamily and the leukocyte-associated inhibitory receptor family. The gene maps to a region of 19q13.4 called the leukocyte receptor cluster, which contains at least 29 genes encoding leukocyte-expressed receptors of the immunoglobulin superfamily. The encoded protein has been identified as an anchor for tyrosine phosphatase SHP-1, and may induce cell death in myeloid leukemias. Alternative splicing results in multiple transcript variants. [provided by RefSeq, Jan 2014] (NCBI Entrez Gene Database, 3903)
Link: https://ncbi.nlm.nih.gov/gene/3903
Set type: gene perturbation
Association: gene-gene associations by differential expression of gene A following perturbation of gene B
Measurement: gene expression by L1000 assay

Increased expression (249):
IKBKE, ATP6V1D, MAL, CXCL8, MAGEA3, S100A7, AKR1B10, SPRR3, KYNU, RGCC, ID3, PI3, TNFSF10, ABLIM1, IFITM1, IL32, CD59, OXA1L, DAZAP2, TNFAIP3, CXCL10, TNNC1, TM4SF1, SPRR1B, NUSAP1,
KRT6A, OAS1, CEACAM6, MAGEA12, COG7, ADGRE1, KRT13, COMMD10, ASH2L, RALB, FABP7, ETHE1, TTN, GASK1B, SPRR2B, ATF3, ISG20, SPTSSA, COG5, GBP2, SLPI, UQCRC2, CEMIP, CLIC3, HSPA8,
ANXA3, GDI2, YIPF5, SET, HACD1, ELL2, S100A2, HCP5, CTSS, NIPSNAP1, LMO3, SPRR1A, GNAS, GCH1, SCEL, FGFBP1, GNA13, SELENOT, LRRN3, F2RL1, SH3BGR, NEDD9, BCL11A, ATP5F1C, ARPC5,
OAS2, DAD1, FOXG1, CADM1, NUDT9, GIMAP4, ACTG2, RNF167, UGP2, DSC2, ZNF277, ANOS1, APEX1, SIRPG, NDFIP1, NEBL, RSL1D1, EXOC5, NDUFB5, NLRP2, IFITM3, SLC2A3, TSPAN31, DNMT3A, HSPD1,
KRT81, LAIR2, NRN1, TSPAN6, CCT4, TOX, CSRP3, CD55, MB, NMD3, CD48, MRPL40, TMPRSS11E, SAMD9, HACD3, IFI44L, KLF4, SSX1, SNCAIP, LTA4H, MCL1, CRNN, AGT, SELL, IGBP1,
RHOA, SNHG14, MAP7, GLUL, TRIM22, COMMD3, GDE1, SLN, PITX1, ATG5, EIF2S2, RARRES1, ACTA1, CEACAM1, MRPS28, TREM1, CITED2, NR4A2, CLNS1A, MSRB2, RHCG, YWHAZ, EIF3H, CTTN, ACAT2,
S100A10, KIF5C, CTSB, PRMT5, FCMR, CHPT1, MMP12, SERPINB3, HOPX, MAPK1, SERPINB8, SLC29A3, MGAT4A, LXN, CETN2, SIRT3, CLCA4, MAT2B, CREM, LCN2, POLDIP2, MREG, TMEM135, EIF5, NPM1,
SGK1, CRIP1, CA8, FOSB, TMOD1, CARHSP1, KLF9, IFIT1, SAMHD1, PPP1R11, SSR1, MYCN, ATP8A1, AP1S1, IL1RN, TOX4, NSA2, TGFBR2, CDC42, DEFB4A, TRAM1, TCIM, RPP40, FXYD5, XIC,
ROBO1, TARBP1, GJA1, NHERF1, BMP7, PRKCH, RPL26, ARL6IP5, VSNL1, GPA33, HAUS4, TMEM230, CCR5, SERPINB4, KPNA4, CHMP5, ADPRM, CHEK2, RIGI, RTP4, SLC16A1, CAMK2N1, PIGP, EDEM3, MAX,
ALDH5A1, AQP4, CLEC2B, HSPE1, GMPR2, STX7, MYL1, TXNDC9, MRPL19, GPM6A, NREP, FCGBP, SPINK5, CEACAM5, PGD, POU4F1, B2M, GABARAPL2, FOXF1, ALDH3A2, RNF125, IL27RA, KRT18, SLC2A1

Decreased expression (249):
CYP1B1, TXLNA, CXCL14, DEGS1, ADIRF, G0S2, ANPEP, SCGB2A2, SCGB1D2, ARHGAP29, TM9SF3, HOXC6, BEX1, DDAH1, COL6A2, RAPSN, ESR1, ACSL1, APOD, SLC39A8, PTP4A2, MMP7, JCHAIN, ANGPTL2, CRISPLD2,
FBLN2, PLAAT3, LAMP5, ACADVL, SLC43A3, CD40, CTBP2, COMP, SDC1, TPSAB1, KRT19, SCGB2A1, LAMB1, ZBTB18, RNASE1, NVL, NID1, SSBP2, GABRP, SCUBE2, ISYNA1, AEBP1, TFPI2, MGLL, SRPX,
LSM5, TSPYL5, FADS1, MICALL2, VARS1, HIP1R, MOK, SLC75A1, DCLK1, VPS13C, RPS4Y1, SKIC2, TNFAIP6, PRG2, NEFH, TRPM4, DDX39A, GAPDH, KIF13B, PLXNB2, INTS1, SMC1A, RAMP1, PLD3, AKAP8,
HELLS, INSR, PNKP, TMEM176B, CCL19, CHRDL1, PLCB3, NSD2, KAZN, MYBL1, TBC1D9, IPO13, FTH1, LOXL1, SLC3A1, FASN, SRC, MACROD1, DYNLL1, CLEC11A, CCP110, LSS, SEZ6L2, DPYSL2, BRD4,
THBS1, LETM1, TRIM8, BSCL2, DNMT1, ZNF423, TGFB1I1, CCDC92, FDPS, GPNMB, GUSB, DVL1, IRAK1, CHD4, SAFB2, ADAM9, LEPR, UGDH, NT5E, DPP4, SERPINF1, ELAC2, PDGFC, ERLIN1, MCOLN1,
HOXC10, ASRGL1, GREM1, TUBGCP3, RBBP8, EML3, AHR, NPEPL1, PDPK1, STK26, PDGFRB, FCGR2B, SPON2, MATN2, GNA11, ATP5ME, CCNF, PDLIM4, GBA1LP, OLFM4, LRFN4, EPS8, HAUS3, BRD2, JAG2,
TRIB2, BAHCC1, GOLGA8H, RRBP1, EIF3B, GARS1, MLPH, PSMD4, PTGES, BAD, ATG2A, PNMA8A, ADH1B, PROM1, PILRB, P4HB, TOB1, POU2AF1, CDKN2A, PRRC2A, GAS6, RAB13, TIMP1, EEF1A2, SMARCA4,
MTCL1, MELK, GTSE1, GNG12, SPINK1, FAM149A, CTBP1, BICC1, COL14A1, LTBP2, ITGBL1, RASA4, COL16A1, CLC, PGRMC2, SRRT, PID1, SEPTIN10, PPP1R14B, LY6E, RTN3, LMNA, PRKDC, MXRA8, PDXDC1,
TIMP3, CPM, ITIH1, PABPC4, SLC4A2, CTSH, MT1M, NPY1R, FGL1, KANK2, PLTP, STAG2, PCOLCE2, ELF5, PRPF40A, TBCD, PRKAR1A, ABCA2, ZDHHC11, SLC30A1, SDC4, KCTD12, ENPP2, GBE1, ICAM2,
TMPRSS4, NID2, MAOA, BUB3, ZZEF1, NME3, MMP1, ARHGEF7, SQLE, SYNE2, AZGP1, SDC3, FOXM1, ACTN4, ZNF217, DPT, GAREM1, MFAP3L, SLC7A1, PLXNA1, KLF11, SHLD2, ABCA8, ATP6V0A1
